# GABRG2

Organism: Homo sapiens
Source: Harmonizome dataset LINCS L1000 CMAP CRISPR Knockout Consensus Signatures
Set type: gene perturbation
Association: gene-gene associations by differential expression of gene A following perturbation of gene B
Measurement: gene expression by L1000 assay

gamma-aminobutyric acid (GABA) A receptor, gamma 2. This gene encodes a gamma-aminobutyric acid (GABA) receptor. GABA is the major inhibitory neurotransmitter in the mammlian brain, where it acts at GABA-A receptors, which are ligand-gated chloride channels. GABA-A receptors are pentameric, consisting of proteins from several subunit classes: alpha, beta, gamma, delta and rho. Mutations in this gene have been associated with epilepsy and febrile seizures. Multiple transcript variants encoding different isoforms have been identified for this gene. [provided by RefSeq, Jul 2008] (NCBI Entrez Gene Database, 2566)

Increased expression (249):
JCHAIN, MAGEA3, ARNT2, REG1A, EVI2A, GREM1, CHN1, ARHGAP29, MAF, CD40, GNG11, SST, CHAC1, MMD, PPP3CA, HSPA2, CLEC2B, SPON2, GULP1, ALOX5, ADIRF, SNAI2, GOLGA8A, PDCD4, LSM5,
RNASE1, CFD, FAM117A, LEF1, SPINK1, CPE, SSBP2, LYZ, GSTM3, TMEM106B, COL15A1, SRGN, IL1R1, PLA2G4A, TXNDC9, RAMP1, NMU, DCN, REG3A, MAP7, TM4SF4, SLC30A1, MYO1D, CCL2, UGT2B15,
PEG10, F2RL1, PBLD, UGT2B17, DOCK4, POU2AF1, PNOC, ENPP2, FABP1, CCL11, CYTIP, COL4A5, SCG5, KLRB1, SEC23A, FNDC3A, ADAMDEC1, REG1B, RARRES2, PLXNC1, S100A4, TMEM14B, BPHL, ISYNA1, ABHD3,
ATP2B1, CALD1, CTSK, AADAC, TM4SF1, TDO2, ALDOB, HK1, IFI27, GPNMB, NPTX2, PON2, ERBIN, TXLNA, FKBP4, CHN2, GUSBP3, LGALS4, ITGAV, LY96, LACTB2, HEPH, DEGS1, PDCD10, PCK1,
FGFR2, RBM3, PRSS3, PPP2R3C, THBS2, TNFRSF17, PDGFD, CLC, MAGEA12, CXCL11, AKR1B10, CXCL10, HCRT, ACVR1, SNX10, PCOLCE, TOX3, PHTF2, APOH, PLAU, MARCHF8, HOXD1, CADM1, FBLN1, SGCE,
WTAP, INTS6, FGB, SKAP2, FRZB, TBL1XR1, CLCA1, H2AC6, FABP6, NVL, BTG3, CD52, CD209, CXCL13, IFI6, HSPA1A, SELENOP, IMPA1, PDGFRA, SOCS2, ISG15, CCL19, ZFYVE16, GPR137B, ROBO1,
LCN2, TBC1D15, PTGDS, PFDN4, IL13RA2, FGF13, DAXX, AHR, CKS1B, THBS1, OSBPL10, ANPEP, TM4SF20, CHIC2, EGR3, SGPP1, MYRF, HSPA6, SLC35A3, TSPAN8, TFPI2, SLC50A1, ETNK1, ARL4A, RMDN1,
CAPZA2, ANKRD28, AKR1C3, ASPH, MGAT2, TFRC, DDX3X, KDM6A, FCGR2B, CCL8, RAPGEF5, PRKACB, GCG, OSR2, IFT25, GZMA, CPA3, USP15, MT1F, ADGRG6, UPP1, CD2AP, ARHGAP15, TCEAL9, STAT4,
CCNE2, MAN1A1, SLAMF7, STK10, GRB7, PTP4A1, SYT1, SNX13, BAG2, SI, SOCS5, SLC12A2, SHC1, NXN, CPT1A, GMFG, FST, GUCY1A1, ANXA4, MDK, WT1, CFB, FAM13B, SSX1, SPON1,
ECM1, CEBPA, GOLT1B, MMP11, SELENBP1, MAGEA1, TWF1, TTR, SNAP29, C21orf91, CCL21, CYBRD1, RAB13, TSC22D1, SAR1B, BIK, DAAM2, LPAR1, DNAJC12, HSD17B7, LXN, TRAM1, FEZ1, PERP

Decreased expression (250):
FABP7 ASCL1 MYBPC1 GABRP PNMA2 ANXA6 ENO2 NDRG2 FBP1 NEBL PODXL GNAQ TNNC1 AOC1 CAPN6 AK4 TIMM22 TLK2 RBM34 NR1H2 EYA2 KDM5D PITX3 VLDLR FXYD6
FAM107A MPPED2 COPS7A PRKACA DIRAS3 CRYAB U2AF1 P3H2 CAPG GPX3 PHLDA1 XPO7 EPHB2 NTRK2 CASP7 FMO2 PRMT1 AKAP1 PSMB7 NAV2 RAB14 RIN2 THBS4 RAB27A SLC5A6
HAS2 NFATC3 NIBAN1 ZDHHC6 PROM1 PMP2 TRIP10 SLC39A6 PADI2 SLC2A3 LTA4H RET SCD5 NPR3 ITM2A FHOD3 JPT2 GPD1L ZNF274 FBXO11 EIF1AY BAALC EDF1 SLC4A4 TNFSF10
KLHDC8A GSTP1 POSTN BMP2 PCYOX1 DDX3Y MACF1 FAM234B MYL6B SLC6A14 HACD1 HSPB8 ALOX15B OXTR TTN NUCB1 CX3CL1 SCNN1B ANOS1 ARHGEF6 PHF1 DNAJB6 NRIP3 ZBTB43 PARM1
NCOA3 DAPK1 FMO3 TFF3 PDE4B FOXE1 SEC14L1 PRPF31 LY6D LRP4 PEBP1 GYS1 AK1 SLN BBOX1 KCNJ16 PACSIN3 ELF5 TMED9 LIPG ADGRE1 MYOM2 ABCA3 KRT7 RPS4Y1
RCAN1 OPHN1 SIX1 TRIP6 CDH3 CA12 PAM NR2F2 NUDT9 ARID4A GNA13 DNAJC7 CST3 CALCA IKBKE ARHGDIB MAST4 LGR5 COXFA4L2 SERPINB4 ATP1A1 YWHAE PDE8B PTPRN2 NDUFA3
TIMP4 ADAMTSL3 GANAB ERP29 KBTBD11 CHRNA9 PTPRE PIN1 IPO7 GPRC5A KIF20A RRAGA MAPT EIF4B GSTA4 GALNT6 KANK1 PGC CA9 ALDH3B2 BCL2 FOXC1 SRPX2 SELENOW NOVA1
CLIP3 TRIM44 FSD1 ACTC1 INSR SERPINA1 CDC42EP4 KIF5C FERMT1 DHDDS LIG1 TAOK3 LTBP2 ANO1 TOMM20 BSPRY ZNF106 CDV3 LMNB2 RAB15 SERPINB3 PFKP IMPA2 CRLF1 LDB2
CYRIA EEF2 NDRG4 EFEMP1 ZBTB38 WWC2 NELFB TPI1 SALL1 TJP2 RFC5 SET KCNJ15 CCKBR RHOBTB3 MYH3 DNTT GALNT14 ENC1 FGFBP1 ALAD ARPC5L MED1 DTNA SLC17A3
DHFR PLBD1 RPL35 TFCP2L1 PGAM1 GATAD2A KLF4 CNTNAP1 MAT2A MSRB2 RXRA HAUS4 CLSTN2 LMNB1 SOX11 SECISBP2 CSRP3 PRPF4 CDK18 ZNF185 DYNC1LI2 SSRP1 PLPBP SORBS3 FAR2

Link: https://ncbi.nlm.nih.gov/gene/2566
